Gene set: BC-84-BQ58_10uM
Species: Homo sapiens
Database: Harmonizome dataset NIBR DRUG-seq U2OS MoA Box Gene Expression Profiles
Description: Dose=10uM, N(6)-cyclohexyl-2-O-methyladenosine, Adenosine A1 Agonists;ADORA1 agonist targeting ADORA1 (Novartis, 164305)
Link: https://pubchem.ncbi.nlm.nih.gov/compound/164305
Set type: drug perturbation
Association: gene-drug perturbation associations by differential expression of gene following drug perturbation
Measurement: gene expression by RNA-seq

Increased expression (5):
LGALS3BP, SEC61A1, FXYD5, NUDT1, TIMP1

Decreased expression (3):
- DDX6 (DEAD-box helicase 6)
- ENOPH1 (enolase-phosphatase 1)
- FAF2 (Fas associated factor family member 2)
